# hydroflumethiazide-1809

Organism: Homo sapiens
Source: Harmonizome dataset CMAP Signatures of Differentially Expressed Genes for Small Molecules
Set type: small molecule perturbation
Association: gene-small molecule associations by differential expression of gene following small molecule perturbation
Measurement: gene expression by microarray

Increased expression (99):
- ABCA1 (ATP binding cassette subfamily A member 1)
- ACYP1 (acylphosphatase 1)
- ALDH3B1 (aldehyde dehydrogenase 3 family member B1)
- ALDH4A1 (aldehyde dehydrogenase 4 family member A1)
- AP1S1 (adaptor related protein complex 1 subunit sigma 1)
- APBA3 (amyloid beta precursor protein binding family A member 3)
- APP (amyloid beta precursor protein)
- ARL6IP4 (ARF like GTPase 6 interacting protein 4)
- B9D1 (B9 domain containing 1)
- BAZ2B (bromodomain adjacent to zinc finger domain 2B)
- BCL2L2 (BCL2 like 2)
- BRWD1 (bromodomain and WD repeat domain containing 1)
- C17orf75 (chromosome 17 open reading frame 75)
- C1orf115 (chromosome 1 open reading frame 115)
- CACNG4 (calcium voltage-gated channel auxiliary subunit gamma 4)
- CALD1 (caldesmon 1)
- CASKIN2 (CASK interacting protein 2)
- CCNA1 (cyclin A1)
- COL6A1 (collagen type VI alpha 1 chain)
- CTSZ (cathepsin Z)
- CYB561 (cytochrome b561)
- DAZAP2 (DAZ associated protein 2)
- ELOVL5 (ELOVL fatty acid elongase 5)
- ENC1 (ectodermal-neural cortex 1)
- ESR1 (estrogen receptor 1)
- ETNK1 (ethanolamine kinase 1)
- FOXO1 (forkhead box O1)
- FRAT2 (FRAT regulator of Wnt signaling pathway 2)
- GEMIN4 (gem nuclear organelle associated protein 4)
- GLIPR1 (GLI pathogenesis related 1)
- GLRB (glycine receptor beta)
- H1-0 (H1.0 linker histone)
- HEMK1 (HemK methyltransferase 1, mitochondrial release factors N(5)-glutamine)
- HMGB3 (high mobility group box 3)
- HMGB3P1 (high mobility group box 3 pseudogene 1)
- HNMT (histamine N-methyltransferase)
- HNRNPD (heterogeneous nuclear ribonucleoprotein D)
- HNRNPL (heterogeneous nuclear ribonucleoprotein L)
- HSDL2 (hydroxysteroid dehydrogenase like 2)
- ING4 (inhibitor of growth family member 4)
- INPP5B (inositol polyphosphate-5-phosphatase B)
- ITGA2 (integrin subunit alpha 2)
- JUN (Jun proto-oncogene, AP-1 transcription factor subunit)
- KANK1 (KN motif and ankyrin repeat domains 1)
- LIN7C (lin-7 cell polarity scaffold C)
- LMNB1 (lamin B1)
- LRRC37A3 (leucine rich repeat containing 37 member A3)
- LTBP1 (latent transforming growth factor beta binding protein 1)
- LYPD3 (LY6/PLAUR domain containing 3)
- MDFI (MyoD family inhibitor)
- ME1 (malic enzyme 1)
- MED6 (mediator complex subunit 6)
- MEX3D (mex-3 RNA binding family member D)
- MMP14 (matrix metallopeptidase 14)
- MT1F (metallothionein 1F)
- MYL4 (myosin light chain 4)
- NDUFAF7 (NADH:ubiquinone oxidoreductase complex assembly factor 7)
- NEDD9 (neural precursor cell expressed, developmentally down-regulated 9)
- NNT (nicotinamide nucleotide transhydrogenase)
- NPAS2 (neuronal PAS domain protein 2)
- PBX2 (PBX homeobox 2)
- PCID2 (PCI domain containing 2)
- PDCL (phosducin like)
- PEX11A (peroxisomal biogenesis factor 11 alpha)
- PHF3 (PHD finger protein 3)
- PIERCE1 (piercer of microtubule wall 1)
- PLCG1 (phospholipase C gamma 1)
- PLEKHM1 (pleckstrin homology and RUN domain containing M1)
- PPP3R1 (protein phosphatase 3 regulatory subunit B, alpha)
- PRKAA1 (protein kinase AMP-activated catalytic subunit alpha 1)
- PRKD3 (protein kinase D3)
- PTPN21 (protein tyrosine phosphatase non-receptor type 21)
- RAB3GAP1 (RAB3 GTPase activating protein catalytic subunit 1)
- RAD51D (RAD51 paralog D)
- RARS1 (arginyl-tRNA synthetase 1)
- RB1CC1 (RB1 inducible coiled-coil 1)
- RBM3 (RNA binding motif protein 3)
- RC3H2 (ring finger and CCCH-type domains 2)
- SBF1 (SET binding factor 1)
- SCAPER (S-phase cyclin A associated protein in the ER)
- SEMA4C (semaphorin 4C)
- SF3B1 (splicing factor 3b subunit 1)
- SLC2A10 (solute carrier family 2 member 10)
- SLC39A7 (solute carrier family 39 member 7)
- SMAD3 (SMAD family member 3)
- SMARCA2 (SWI/SNF related BAF chromatin remodeling complex subunit ATPase 2)
- SRD5A1 (steroid 5 alpha-reductase 1)
- SRRM2 (serine/arginine repetitive matrix 2)
- STK16 (serine/threonine kinase 16)
- TAF15 (TATA-box binding protein associated factor 15)
- TAP2 (transporter 2, ATP binding cassette subfamily B member)
- TCF4 (transcription factor 4)
- TMCO1 (transmembrane and coiled-coil domains 1)
- TRADD (TNFRSF1A associated via death domain)
- TRIO (trio Rho guanine nucleotide exchange factor)
- UEVLD (UEV and lactate/malate dehyrogenase domains)
- ZNF146 (zinc finger protein 146)
- ZNF277 (zinc finger protein 277)
- ZNF358 (zinc finger protein 358)

Decreased expression (99):
- ALG12 (ALG12 alpha-1,6-mannosyltransferase)
- ALPK1 (alpha kinase 1)
- APBB1 (amyloid beta precursor protein binding family B member 1)
- ARID3B (AT-rich interaction domain 3B)
- ARMC6 (armadillo repeat containing 6)
- ARSJ (arylsulfatase family member J)
- BANK1 (B cell scaffold protein with ankyrin repeats 1)
- C21orf91 (chromosome 21 open reading frame 91)
- C6orf47 (chromosome 6 open reading frame 47)
- CDC42EP1 (CDC42 effector protein 1)
- CISH (cytokine inducible SH2 containing protein)
- CLCF1 (cardiotrophin like cytokine factor 1)
- CLCN2 (chloride voltage-gated channel 2)
- CLN6 (CLN6 transmembrane ER protein)
- CLSPN (claspin)
- COQ4 (coenzyme Q4)
- CST4 (cystatin S)
- CTSO (cathepsin O)
- CWF19L1 (CWF19 like cell cycle control factor 1)
- DCBLD2 (discoidin, CUB and LCCL domain containing 2)
- DCLRE1A (DNA cross-link repair 1A)
- DDX31 (DEAD-box helicase 31)
- DHX35 (DEAH-box helicase 35)
- E4F1 (E4F transcription factor 1)
- EDC4 (enhancer of mRNA decapping 4)
- ETNK2 (ethanolamine kinase 2)
- FBXL2 (F-box and leucine rich repeat protein 2)
- FGD1 (FYVE, RhoGEF and PH domain containing 1)
- FLJ22184
- FUT1 (fucosyltransferase 1 (H blood group))
- FZD8 (frizzled class receptor 8)
- GBF1 (golgi brefeldin A resistant guanine nucleotide exchange factor 1)
- GIT1 (GIT ArfGAP 1)
- GNB1L (G protein subunit beta 1 like)
- GPRASP3 (G protein-coupled receptor associated sorting protein family member 3)
- GRWD1 (glutamate rich WD repeat containing 1)
- HDAC7 (histone deacetylase 7)
- HLX (H2.0 like homeobox)
- IGFLR1 (IGF like family receptor 1)
- KCNN4 (potassium calcium-activated channel subfamily N member 4)
- KCTD15 (potassium channel tetramerization domain containing 15)
- KIFC3 (kinesin family member C3)
- LAMC3 (laminin subunit gamma 3)
- LRP5L (LDL receptor related protein 5 like (pseudogene))
- MAGEF1 (MAGE family member F1)
- MAPK12 (mitogen-activated protein kinase 12)
- MED9 (mediator complex subunit 9)
- MFSD11 (major facilitator superfamily domain containing 11)
- MX1 (MX dynamin like GTPase 1)
- NOTCH1 (notch receptor 1)
- NOX5 (NADPH oxidase 5)
- NUBP2 (NUBP iron-sulfur cluster assembly factor 2, cytosolic)
- OR7E47P (olfactory receptor family 7 subfamily E member 47 pseudogene)
- PACSIN3 (protein kinase C and casein kinase substrate in neurons 3)
- PILRB (paired immunoglobin like type 2 receptor beta)
- PLD2 (phospholipase D2)
- POLR3D (RNA polymerase III subunit D)
- PTTG3P (pituitary tumor-transforming 3, pseudogene)
- RAB3A (RAB3A, member RAS oncogene family)
- RBL1 (RB transcriptional corepressor like 1)
- RBM42 (RNA binding motif protein 42)
- RIN1 (Ras and Rab interactor 1)
- RNF19A (ring finger protein 19A, RBR E3 ubiquitin protein ligase)
- RUNX1-IT1 (RUNX1 intronic transcript 1)
- RUSC2 (RUN and SH3 domain containing 2)
- SALL2 (spalt like transcription factor 2)
- SCAMP4 (secretory carrier membrane protein 4)
- SCARA3 (scavenger receptor class A member 3)
- SCML2 (Scm polycomb group protein like 2)
- SEC14L2 (SEC14 like lipid binding 2)
- SH3GL1 (SH3 domain containing GRB2 like 1, endophilin A2)
- SHPK (sedoheptulokinase)
- SIGLEC15 (sialic acid binding Ig like lectin 15)
- SLC17A5 (solute carrier family 17 member 5)
- SLC29A2 (solute carrier family 29 member 2)
- SLC2A6 (solute carrier family 2 member 6)
- SLC2A8 (solute carrier family 2 member 8)
- SMPDL3B (sphingomyelin phosphodiesterase acid like 3B)
- SNAPC2 (small nuclear RNA activating complex polypeptide 2)
- SPSB1 (splA/ryanodine receptor domain and SOCS box containing 1)
- STAG3 (STAG3 cohesin complex component)
- SUZ12P1 (SUZ12 pseudogene 1)
- SYT17 (synaptotagmin 17)
- TAGLN3 (transgelin 3)
- TMC7 (transmembrane channel like 7)
- TMEM132A (transmembrane protein 132A)
- TOLLIP (toll interacting protein)
- TPCN1 (two pore segment channel 1)
- TRAPPC14 (trafficking protein particle complex subunit 14)
- TRMT2A (tRNA methyltransferase 2A)
- TSC22D4 (TSC22 domain family member 4)
- USP19 (ubiquitin specific peptidase 19)
- USP32 (ubiquitin specific peptidase 32)
- ZMAT5 (zinc finger matrin-type 5)
- ZNF215 (zinc finger protein 215)
- ZNF32 (zinc finger protein 32)
- ZNF580 (zinc finger protein 580)
- ZNF747 (zinc finger protein 747)
- ZNF85 (zinc finger protein 85)
